Experiment: FLI1 KD HUMAN GSE27524 CREEDSID GENE 1612 DOWN
Species: Homo sapiens
Database: ChEA3 benchmark signatures
Content: genes that go down after a single transcription factor is knocked out, knocked down or overexpressed (GEO study)

Genes (300):
ABHD3, ABTB2, ADAMTS1, ADRA1D, ADRB3, AEN, AKAP1, AKAP8, ALPL, ARC, ASF1B, ATP1A1, BAMBI, BATF3, BCL11B, BCL7A, BRIP1, BRIX1, BYSL, C7, CACNB2, CADPS2, CALCB, CALML4, CAMTA1,
CAPN15, CCDC86, CCND1, CCNE1, CCNE2, CD83, CDC25A, CDC45, CDC6, CDCA4, CDH8, CDT1, CEP85, CER1, CHAF1A, CHAF1B, CHN2, CHRNA5, CLDN1, CLN6, CLN8, CLSTN2, CLUH, CMPK1, CSPG5,
CTPS1, CXCR4, DAB1, DAPK2, DBNDD2, DCLRE1A, DCLRE1B, DCTPP1, DDX11, DDX21, DDX52, DGKG, DKC1, DTL, DUSP26, DYNC1I1, E2F1, E2F5, EEF1E1, EGR1, EGR2, EGR3, EPB41, ETS2, EXO1,
EXOC6B, EXOSC4, EXOSC9, F3, FADS3, FANCA, FAS, FAT4, FCHSD2, FEN1, FEV, FGF13, FGFR3, FHL2, FLI1, FOS, FOSL1, FUT9, FZD1, GCH1, GEMIN4, GFRA2, GINS3, GLCE, GLIPR1,
GNA14, GNL3, GRK5, GRPEL1, GRWD1, GYG2, H2AC6, HEATR3, HELLS, HHEX, HK2, HSPA4L, ID2, ID2B, IDH3A, IFRD2, IGF1, IMP3, IRX5, JCAD, KALRN, KCNN1, KDM7A, KDSR, KHK,
KIFC3, KIT, KLF2, KLHL21, KMO, KRT18, LBH, LETM1, LYRM1, MAFF, MARCHF1, MCL1, MCM10, MCM4, MCMBP, MGAT4C, MIR22HG, MMP10, MRS2, MRTO4, MSC, MYB, MYBBP1A, MYC, MYO10,
MYOM2, NAA15, NDUFAF4, NEDD4, NFATC2IP, NIP7, NKX2-2, NKX2-5, NLGN4X, NOL6, NOLC1, NOP2, NOP56, NPR3, NPY1R, NPY5R, NR0B1, NR4A3, NT5DC3, NUDT11, NUDT15, NUP50, NUP58, ORC1, OSBPL3,
OSTM1, PADI2, PALS1, PAPPA, PARM1, PAX9, PCDH8, PCSK2, PDSS1, PEG3, PKMYT1, PKP1, PLAGL2, PLS1, PMM2, PNO1, PNP, POLD3, POLR1G, POLR3K, POP1, POU4F1, POU4F2, PPAN, PPIF,
PPP1R1A, PPRC1, PRKCB, PRR5L, PTGER3, PUS1, PUS7, PWP2, PYCR3, RAMP1, RAP1GAP, RCL1, RCOR1, REEP1, RFC3, RFWD3, RHOH, RIBC2, RIPK4, RNF125, RPA2, RPP25, RRM2, RRP1, RRP7BP,
RRP9, RRS1, RUBCNL, RUNX3, SDC4, SGK1, SH2B3, SH3PXD2A, SHISAL1, SIK1, SKP2, SLBP, SLC11A2, SLC19A1, SLC24A3, SLC25A32, SLC26A2, SLC29A1, SLC35F2, SLC5A6, SLC7A6, SLCO5A1, SMAGP, SMG5, SNHG17,
SNHG3, SNORA21, SOX2, SSR3, SSX2B, ST8SIA5, STEAP1, STEAP3, SUV39H2, SYNC, TARDBP, TBC1D5, TEAD4, TFDP1, TFEC, THEM6, TIMM50, TIPIN, TMEM243, TNFRSF12A, TNFRSF21, TOR1B, TPSB2, TRIB1, TRIM9,
TRPM4, TTC13, TTLL12, TXLNG, TXNIP, UAP1, UBE2G2, UBIAD1, UNG, URB2, USB1, USP36, UTP20, WDR76, WT1, WWC1, XPO4, XRCC3, YPEL5, YRDC, ZBTB16, ZDHHC3, ZNF124, ZNF239, ZNF551
